Organism: Homo sapiens
Source: Harmonizome dataset Tahoe Therapeutics Tahoe 100M Perturbation Atlas
Set type: drug perturbation
Association: gene-drug perturbation associations by differential expression of gene following drug perturbation
Measurement: gene expression by RNA-seq

Increased expression (100):
CD36, HSP90AB1, AREG, LMO7, PDE4B, ANXA1, OXR1, TOP1, P4HA1, CD55, PLAUR, ITPRID2, RNF43, GOLGA4, SERPINB1, EREG, EZR, ERO1A, FAT1, LAMC2, TXNRD1, KMT2C, PHLDA1, WAC, TAF1D,
ARL6IP1, BIRC3, NR4A2, KDM6A, GNAT3, SLTM, NFKBIA, RUNX2, HMGB2, NCEH1, STRN3, PPFIBP1, RLF, ZNF292, PPP2R2A, SLMAP, FERMT1, OGA, PTBP2, TOP2A, PPP2R5E, CSDE1, PUM2, MYC, CLTC,
RBM25, DSCAM, EVA1C, PRRC2C, TBL1XR1, USP6NL, ZMYM2, YWHAZ, RPS6KA3, NUP58, EEF2, ESYT2, MATR3, AXIN2, NPEPPS, NPM1, NAP1L1, LDHA, RBM39, KDM3A, UBA6, ZNRF3, RNF145, EIF3A, MBNL1,
TPR, HPGD, RAD21, ECT2, ARL5B, PRPF40A, PCNX1, GARS1, MKI67, KTN1, FAR1, PAFAH1B1, PDLIM5, CEP152, HSPD1, TXNIP, MXI1, ABI1, CHD1, BBX, KITLG, TNFRSF10B, SFXN1, WDR43, NCKAP1

Decreased expression (100):
ACTG1 RPL35A FRAS1 GAPDH EGR1 RPS6 IMMP2L RCOR1 HMGA2 FHIT TMSB10 IGFBP3 CCSER1 PTMA RPS8 RPL37A GPC5 RPS29 RPL34 CUX1 RPS23 MPRIP SLCO1B3-SLCO1B7 LAMA4 RPL9
TPT1 PPP3CA VCL POTEF RPL31 RPS13 SLC2A1 HSP90AA1 RAD51B FLOT1 CMIP RPS25 RPS10 CREB5 HLA-A RPS19 TRAF3 HLA-B DOCK5 SYNE2 RPLP1 GATAD2A SCD RPS17 LRRFIP1
FTL UBC ZSWIM6 RPL19 RPL5 RPS14 ITGB4 RPLP2 ANKRD17 AKAP13 ZCCHC7 CCND1 P4HB RPS11 EXOC4 ATP5F1B RPS27A IARS1 PMEPA1 UBAP2 HERC4 IER3 SHANK2 SGMS2 NUP50
AGAP1 TENM3 EFNB2 ENO2 ANKRD11 JARID2 XYLT1 RPS21 ABR ACTN4 RPS12 RASAL2 HM13 RPL38 SEPTIN9 KANK1 VIM SLC7A1 BPTF RPL37 COMMD10 SETD5 PCNX4 CRK RPL8

Gene list: Canagliflozin (hemihydrate)_SW48
Canagliflozin (hemihydrate) perturbation in SW48 cell line (Tahoe Therapeutics)
